Organism: Homo sapiens
Source: Enrichr library L1000 Kinase and GPCR Perturbations
Set type: genes differentially expressed after knockdown, knockout, mutation or overexpression of the named gene
Resource: https://clue.io/

Up-regulated or higher (300):
CYP11A1 PRKRA TNS2 VPS53 MZF1 SMAD5 RPA2 EVI5 LILRA1 ZFP36 LPAR1 GLUD2 HSPA4 UGGT1 GPX4 HPCAL4 BIN3-IT1 ERCC8 SPATA1 FOSL2 ATXN3 ST8SIA3 TK2 ZBTB40 MAPKAPK2
ANKS1B PRPF3 ABCC8 TATDN2 OLFM1 SNX17 PKN2 MAP4K4 ZNF211 ZNF614 KDM6B RAB26 LSM4 TP53TG1 SPATA6 RO60 HBB HDAC3 SIGLEC5 ATXN8OS GCKR MCF2 CETN3 RNF6 FBXO38
FTO RSF1 ZNF136 ZBTB1 HNRNPUL1 ABCC3 EPM2A BIN2 CD1C GPR4 BANF1 ARL2BP DGCR11 RNF208 RARS2 TRIM5 PHLPP1 AKAP5 CCDC30 DIAPH3 CHRNB4 NUBPL SSX2IP CA5A FARP2
DIAPH2 CPN2 LOC100129648 PEX5L CACNA1S HDGFL3 ZFY SAMD14 ADAT1 PRKCE PRDM1 BIRC7 RPA4 AGGF1 GEMIN8 ADAM22 FNDC4 SLC7A10 LDHAL6B MPO CMKLR2 FMO5 SLCO1C1 LUZP1 ZNF839
CFHR5 DRC8 DICER1 IFT70A PPARG CD68 MSRA C11orf21 CRAT GAL3ST4 FKRP ZFYVE16 DRICH1 ULBP1 PDE7B ZFP64 PRDM12 C2orf72 SLC38A3 LOC647070 ABL2 HEBP1 PDPR ARIH1 SSTR4
CAMP IFITM3 MOK SARS1 VAV3 EPX H2BC10 RPRM RNF138 NOP56 ZKSCAN1 TM7SF2 DMAC2L GNB1 MRPL4 PPP1R17 MAPK10 SLC25A6 DRD5 ASAP1 PTEN CCL17 CATR1 RFX1 FUS
H2BC5 H2BC15 PEX10 CYRIB ACKR5 MAGEB4 ACTA2 CFAP46 PLEKHA2 FADS2 PHF24 NDST3 SNTB1 PWAR5 DAB1 GSTA3 CFHR2 SOX2 SUCO RBP4 LBX1 GK RABEP1 C1QTNF1 SLC26A1
LRP3 NCSTN LDOC1 ZNF208 SELE POSTN APOC3 RAB36 ARHGEF40 G3BP1 EEF1A1 RNF19A HEXA-AS1 SPN GAPDHS ZNF480 XIAP OTUD4 CCR8 KLHL1 ELP6 CSPG5 H2BC4 AADAC MTR
ALG13 MEGF8 KIAA0485 HOXA3 KCNIP1 STAT6 CA6 CFAP74 TP53 RNASEH1 IFT54 AGTPBP1 ANKRD36BP2 SSX7 TAF7L KHNYN PDPK1 KHK MCF2L2 P2RY1 ST3GAL5 SOS2 RPL10 KIF5A MTF2
AP4S1 TMEM120B FLT4 FRAS1 IFT56 MAP3K13 GDNF MS4A5 ESR1 CPAP CNTNAP3B FCGR2C MAP2K5 ANGPT4 OSBP NECAB2 OGFRL1 SLITRK5 CRYBG2 ARHGEF12 PADI3 ERBIN MYCT1 DFFB IFNB1
TRIM48 LARGE1 LOC100506571 IGHV5-78 C11ORF48 ADRA1B KIAA0753 GAB1 XYLB CARD8 GLI3 SLC66A2 GALR3 IGH TNFAIP2 GPR157 MKNK2 SIK2 HES2 ABCB11 PRORP AMELX RAB5IF EED SEC22A
ONECUT2 SEPTIN11 FOXD3 MVK RFX3 CXCR2 PRPF4 ARMCX5 RAB9A OR7C1 PSAT1 CNR1 DUT SLC44A1 EFCAB14 PCF11 DOCK10 CNTRL RPL39L GGCX CACNA1G ELAC1 LPAR4 DOT1L RPS29

Down-regulated or lower (300):
EIF2B5, JADE2, SBSPON, CPLX2, MS4A2, ILK, NGB, YWHAQ, PCNA, CRMP1, CPNE6, CHD3, TRAM2, CRNKL1, TNR, RBBP8, EWSR1, MC1R, IFNA17, ALPG, SLC22A8, DNM1, PTPRA, DCAF10, GP5,
KLF5, ANXA2P1, LOC157627, TSR3, RHAG, CENPT, GCFC2, RASL12, ZNF592, USF2, SSTR5, AOC2, MKRN7P, ANXA13, SNCG, TAF5L, PUF60, PPARD, BRMS1, GPR132, DHX34, ZNF324B, EPCAM, C3orf36, IPO8,
PPP1R12B, GOSR2, EYA4, ATP2A2, AHCYL1, C8ORF60, CEP76, CLUHP3, TRDMT1, RENBP, SCIN, ASPA, DENND6B, GTF2E2, CARD14, ZCCHC4, MED21, HTR6, LRRC8E, MED8, ACKR2, ROBO4, UBE3C, ADCY1, GLRA1,
BUB1, E2F4, TPI1, SYK, TYMS, RAG2, HOXB6, IL27RA, ERCC3, HOXD9, LGALS4, ZZEF1, LOC92249, DDX23, LARP4B, BAZ1A, GPATCH1, PRSS21, NAGLU, KRT38, LLGL2, CLDN18, EEIG1, CEP55, ACAP2,
TRPC7, HSD17B14, AQP6, GATA2, SGCD, UBL4A, PSMD11, TCN2, SPMAP2, SDK2, GET3, MPPED1, FRS3, COL17A1, LOC57399, THOC1, TCL6, F2RL2, PEX5, ABCA11P, FGF23, WWP2, ASB6, RAI1, C14ORF56,
GNPTAB, S100A4, ADGRD2, CAPN1, KRT3, ZNF107, PCDHA3, RASL11B, WDR37, HNF4A, KLF17P1, LRRN2, LARP1, ARL2, TUBA3C, KCNK7, ME3, IL12RB1, VDR, IBSP, NMRK2, ALOX12P2, TNFSF8, ARL8B, UBE3B,
PSMA2, DXO, STK25, RPS6, PTGIR, MRPS18A, MAPK13, RPL35A, PRR34, ITPR3, TFR2, LAMB4, C22orf31, ADAM20, HGS, ATP6V0D1, RHBDF2, TNFRSF1A, FBXO41, BABAM1, TTLL3, NCR1, DST, SNX29, HELZ,
PCBP3, HYAL2, ACADS, CAMKMT, MORC2, SAA3P, CEACAM21, GSDMD, FGD6, CTSD, MAP2K4, NDEL1, ATP6V1B2, HMGXB3, RAD51D, FBLN2, EXTL1, OR1G1, ATOSB, APBB1, SNTB2, KLHL21, STX1A, ALG3, PIGQ,
GABARAPL3, DVL3, GCC1, MVP, ZNF37BP, HLA-DRB6, BLM, KIFC3, SMPDL3B, JAK3, ASIC3, AFF3, ASIC4, KIN, DPEP3, TDRD3, CCDC9, FOXL1, CEMIP2, PRRC2B, IPPK, DNAJC9, PAOX, CRHR1, KPNA6,
PDE11A, MIR622, OR5I1, NEU3, CRELD1, PSMB6, KDM8, SLC25A40, ZNF768, CYLC1, NOX5, ANKLE2, LYZL6, CYTH1, GLYAT, MGAT3, CDON, PGPEP1, RBM12B-AS1, PDGFB, CHD9, CHRNA4, PSMD7, HMGA1, CHMP2B,
DNAAF8, RING1, TK1, GABARAPL2, PFKFB4, POU3F1, HCRTR1, ODZ3, NLK, EXOC7, SYNJ2, OLFML2B, FOSL1, SOSTDC1, DCTN6, CDC123, MRPL40, YJU2B, FOXO1, RPL18, CLTC, KRT8, LCP2, CXCL2, ADIPOR1,
ALG5, LCAT, PLD2, PRDM4, GJA3, VSX1, PYGO1, GALNT6, FERMT1, KCNA2, CYP3A43, LAX1, IHH, PDE3A, TRAPPC4, ADCY10, SUZ12, DHRS12, AKAP4, CACNG5, ARSA, BOK, RDH8, DEDD, CRX

Gene list: GABRP knockdown 96h HEPG2
